Organism: Homo sapiens
Source: Harmonizome dataset Tahoe Therapeutics Tahoe 100M Perturbation Atlas
Set type: drug perturbation
Association: gene-drug perturbation associations by differential expression of gene following drug perturbation
Measurement: gene expression by RNA-seq

Increased expression (100):
HSP90B1 HSPA5 HSP90AB1 RPL4 PTMA PDE4D TPT1 KLF5 NPM1 HSPA8 KCNK1 KRT18 HSP90AA1 HNRNPA2B1 RPS27A PRELID2 EEF1A1 OGA PPARG MED13L DENND1A RNF145 RPL3 RPL14 RPS3
KRT8 ZFC3H1 HNRNPU FRMD5 KDM3A LAMB3 MYH9 THSD4 CANX YWHAE P4HA1 LGR5 ITPRID2 RPS12 ZFAND3 EREG EPCAM CTNND1 GMDS PTK2 MKI67 MACF1 RPS6KA5 CALR AHNAK
USP3 HNRNPH1 NAP1L1 RPL37A UBR5 RREB1 PTPRR KANSL1 GBE1 DNAJC5 ABHD17C IGF1R FHIT TNIP1 MSI2 SET ANO6 TANC1 SPRED1 OSBPL8 RPS17 ANLN NFIA RBFOX2 NCKAP1
TPR AFF1 PRAG1 SRRM2 BIRC6 EXOC4 RPS18 EIF4H ARHGEF12 SMG7 AFDN SLK PPP2R2A NIPBL STK39 AP3B1 WAC PRKDC NAB1 DSPP SYNCRIP CCNY HNRNPR RPL7A NEK7

Decreased expression (100):
- GAPDH (glyceraldehyde-3-phosphate dehydrogenase)
- SLC7A11 (solute carrier family 7 member 11)
- LMO7 (LIM domain 7)
- ARIH1 (ariadne RBR E3 ubiquitin protein ligase 1)
- FLNB (filamin B)
- MYO1E (myosin IE)
- RPL35A (ribosomal protein L35a)
- MDM2 (MDM2 proto-oncogene)
- ACTG1 (actin gamma 1)
- RPLP1 (ribosomal protein lateral stalk subunit P1)
- EGR1 (early growth response 1)
- ZC3HAV1 (zinc finger CCCH-type containing, antiviral 1)
- RPS6 (ribosomal protein S6)
- VCL (vinculin)
- MYOF (myoferlin)
- CLDN4 (claudin 4)
- TJP1 (tight junction protein 1)
- PABPC1 (poly(A) binding protein cytoplasmic 1)
- CYSTM1 (cysteine rich transmembrane module containing 1)
- PHLDA1 (pleckstrin homology like domain family A member 1)
- IARS1 (isoleucyl-tRNA synthetase 1)
- RPS19 (ribosomal protein S19)
- OXSR1 (oxidative stress responsive kinase 1)
- LOC112694756 (uncharaterized LOC112694756)
- TMSB10 (thymosin beta 10)
- CD55 (CD55 molecule (Cromer blood group))
- RAB7A (RAB7A, member RAS oncogene family)
- TXNRD1 (thioredoxin reductase 1)
- PPP3CA (protein phosphatase 3 catalytic subunit alpha)
- MX1 (MX dynamin like GTPase 1)
- PRSS3 (serine protease 3)
- CALB1 (calbindin 1)
- RIGI (RNA sensor RIG-I)
- WARS1 (tryptophanyl-tRNA synthetase 1)
- ANXA2 (annexin A2)
- PKP2 (plakophilin 2)
- POTEF (POTE ankyrin domain family member F)
- SQSTM1 (sequestosome 1)
- PTPRG (protein tyrosine phosphatase receptor type G)
- SLCO1B3-SLCO1B7 (SLCO1B3-SLCO1B7 readthrough)
- RNF213 (ring finger protein 213)
- MX2 (MX dynamin like GTPase 2)
- LAMA4 (laminin subunit alpha 4)
- PLSCR1 (phospholipid scramblase 1)
- SLCO1B3 (solute carrier organic anion transporter family member 1B3)
- FTH1 (ferritin heavy chain 1)
- GDF15 (growth differentiation factor 15)
- P3H2 (prolyl 3-hydroxylase 2)
- MT2A (metallothionein 2A)
- SP100 (SP100 nuclear body protein)
- STAT1 (signal transducer and activator of transcription 1)
- GARS1 (glycyl-tRNA synthetase 1)
- NCOA7 (nuclear receptor coactivator 7)
- SLC7A1 (solute carrier family 7 member 1)
- NEDD4L (NEDD4 like E3 ubiquitin protein ligase)
- ASNS (asparagine synthetase (glutamine-hydrolyzing))
- PDXDC1 (pyridoxal dependent decarboxylase domain containing 1)
- DSG3 (desmoglein 3)
- FHL2 (four and a half LIM domains 2)
- TBC1D8 (TBC1 domain family member 8)
- TRIM2 (tripartite motif containing 2)
- RPLP0 (ribosomal protein lateral stalk subunit P0)
- MON2 (MON2 regulator of endosome-to-Golgi trafficking)
- GFPT1 (glutamine--fructose-6-phosphate transaminase 1)
- CEMIP (cell migration inducing hyaluronidase 1)
- AKAP9 (A-kinase anchoring protein 9)
- TNFRSF21 (TNF receptor superfamily member 21)
- UBE2H (ubiquitin conjugating enzyme E2 H)
- B4GALNT3 (beta-1,4-N-acetyl-galactosaminyltransferase 3)
- HMGA1 (high mobility group AT-hook 1)
- ATP10B (ATPase phospholipid transporting 10B (putative))
- AREG (amphiregulin)
- SLC38A2 (solute carrier family 38 member 2)
- PDIA3 (protein disulfide isomerase family A member 3)
- PTPRB (protein tyrosine phosphatase receptor type B)
- ETNK1 (ethanolamine kinase 1)
- RAP1B (RAP1B, member of RAS oncogene family)
- RPS20 (ribosomal protein S20)
- TMEM45B (transmembrane protein 45B)
- P4HB (prolyl 4-hydroxylase subunit beta)
- SEC31A (SEC31 homolog A, COPII component)
- NDRG1 (N-myc downstream regulated 1)
- MARCHF3 (membrane associated ring-CH-type finger 3)
- LOC102724023 (glutamine amidotransferase class 1 domain containing 3B)
- CATSPERB (catsper channel auxiliary subunit beta)
- NT5C2 (5'-nucleotidase, cytosolic II)
- C6orf132 (chromosome 6 open reading frame 132)
- TSC22D2 (TSC22 domain family member 2)
- RPL34 (ribosomal protein L34)
- AHCYL2 (adenosylhomocysteinase like 2)
- PLEKHG1 (pleckstrin homology and RhoGEF domain containing G1)
- UBAP2 (ubiquitin associated protein 2)
- SPTBN1 (spectrin beta, non-erythrocytic 1)
- PKM (pyruvate kinase M1/2)
- RPS14 (ribosomal protein S14)
- TNFRSF10B (TNF receptor superfamily member 10b)
- MTHFD2 (methylenetetrahydrofolate dehydrogenase (NADP+ dependent) 2, methenyltetrahydrofolate cyclohydrolase)
- GOLGA4 (golgin A4)
- IFIH1 (interferon induced with helicase C domain 1)
- NLRP1 (NLR family pyrin domain containing 1)

Gene set: Rimonabant (Hydrochloride)_LoVo
Rimonabant (Hydrochloride) perturbation in LoVo cell line (Tahoe Therapeutics)
